Organism: Homo sapiens
Source: Harmonizome dataset CM4AI KOLF21J CRISPRi Gene Perturbation Atlas
Set type: gene perturbation
Association: gene-gene perturbation associations by differential expression of gene A following perturbation of gene B
Measurement: gene expression by RNA-seq

Increased expression (305):
IL1A, RIBC1, AKNAD1, RPS3, GC, HAS1, MUC22, DLL4, YY2, NIPAL4, ZNF841, ELAVL4, NOTUM, PLN, TLR5, BNIPL, CIMIP4, PDE11A, RNF39, AQP3, SACK1A, PRSS22, SVEP1, MEIG1, AXDND1,
SP100, LMO3, KCNJ8, HBA1, PAX2, NRAP, LRRC14B, MYBPC3, SLC46A2, EGFL6, NANOS2, NANOS1, NXPH3, DCAF4L1, TNNI1, MBLAC1, AKR1C4, HES7, FGF23, TUBB1, SLC37A2, ATOH7, PRDM15, PRDM16, SLC39A12,
PTGS1, MYO1A, MYO1G, AIPL1, MPP4, SLC22A9, HBM, STC2, DIRAS3, TRIM73, ANKRD34A, FAM221B, GFPT2, GUCY2F, GNAT2, C9orf152, MOGAT3, MRPS33, TTLL8, PRDM8, PDE6G, COXFA4L2, GATA6, PARVG, CNGA3,
IL16, PCDHGC3, ABCB11, PNPLA1, ZAR1L, TAS1R3, IL7R, CELA2A, CD72, TMPRSS7, RSPH4A, CIROZ, H4C15, H4C12, H3-7, SMIM31, CPLANE2, SELP, PTH1R, TIA1, ADGRG3, DUSP9, PRR4, INSRR, C1QTNF2,
HHEX, SPDYE6, RPL36A, TAS2R31, ZNF98, SLC22A11, HRH4, SLC6A19, STKLD1, INHBE, ZACN, PCDHA2, NKX2-4, TLE6, TBX3, LYLDT1, OVOL3, LRIT3, CTU2, IDO2, SCN10A, CD48, AKR1D1, FAM43B, CLEC3A,
MYBPHL, SCN3B, OPRK1, FCN1, CMTM2, OR9Q1, NIT1, ALOXE3, RPS24, APOH, SLC22A24, DHRS7C, KLK14, ITGA11, CHRNA1, TRAPPC9, PLGLB2, KLK5, NAP1L1, CEMIP, CALML6, C22orf42, PCDHGB2, SLC6A13, HSD17B13,
BTNL3, PKDREJ, CPSF4L, SMIM23, SLC6A17, SLC7A9, ZNF541, HUS1B, IRGQ, IL17REL, LRRC43, TBXA2R, DYDC1, NLRC3, LCNL1, EMP1, WDR3, ADAM8, NEIL3, HES2, RBP4, ZC2HC1B, IRX1, EEF1B2, ABLIM3,
GPC6, CEACAM21, TMPPE, NPR3, SPDEF, PLA2G2A, DCHS2, TAGLN, SPAG8, SMPD1, RNASE6, ZBTB7B, GBX1, PPP1R13B, SEL1L2, EFCAB12, RHAG, SCNN1B, OR56B1, EPHA5, NFAT5, ETS1, WBP2NL, ZC3H12D, ASAH2,
PLA2G12B, GSTA1, CTSO, FRMPD1, LRRC31, LRRC38, TG, PTCRA, CTSS, PRSS33, SLC12A1, SPATA6, NPNT, CRPPA, GABRA1, KCNJ11, NDST3, F7, ART3, UPP2, CXCR4, STX2, TPT1, RPL7, CFAP52,
COL27A1, ARPC3, MVK, PHF2, SLC25A19, C3orf62, COL23A1, ABCA5, ASB8, C1QTNF12, MICA, VPS37A, TPM4, TGFBI, COMMD3, NFIA, RBM44, ZNF436, RPS3A, VAPB, MGAT4B, SNX5, RCAN3, TIMELESS, GSN,
TMEM269, GALNT16, LYRM9, PPP2R5A, TRIM11, MAPK9, CCDC9, BBS2, TMED8, MGST2, LANCL2, TSPAN11, TM7SF2, SHROOM2, FBXL17, FGD5, BTBD9, PPIP5K1, TJP1, UQCC5, LNPEP, COL8A1, FYRD1, CCDC141, SRSF9,
GLT8D1, SF3A1, SAMD14, FAM163B, SLK, FBXW11, ACADSB, ZNF507, CAMK1D, PIK3CB, DPCD, TRIP13, MTIF2, CREB5, CENPC, BTBD8, MRPL21, POLA2, PLBD1, SIRT6, CCNE2, OAZ1, ZNF521, GAL, MTCL1,
PAFAH1B3, SLC1A1, KIF2A, RIOX2, SH2D3A

Decreased expression (137):
SYN3, CCT6B, KCNE3, MRPL39, ANP32B, KIF2C, CDCA3, BMPER, TEKT3, METTL14, CBR3, DNAH9, ULK3, TWIST2, FA2H, NLGN4X, SLFN13, RIPOR2, PYY, FKBP5, TGIF1, FOXN3, BST2, TSPYL5, RRBP1,
RRN3, OGFOD2, EOLA1, RPS6KL1, INSYN2B, TULP2, ALDH1A3, ANXA1, PTTG1, ERN2, DSCAML1, GCC1, NPIPB6, WNT9B, ARMC5, LRRC63, ITGB1BP2, CAND1, LEP, AZIN2, EDN1, SIPA1, GSTT2B, CDH22, APBB1IP,
XK, SMKR1, BCO1, IBA57, AOC2, FAM151A, PDE2A, MFSD6L, IFI35, TAPBPL, CCL28, PLCD4, MUL1, EEF1A1, BBS9, MAL2, DZANK1, KANTR, PYGL, EXOSC7, RPL34, HTT, USP27X, TRIM23, TLK2,
ACOT8, NARF, STMN1, PDE4B, TMEM132B, OLFML3, RNF2, VLDLR, ZNF66, SCN5A, KLC3, CRYGN, ACSL6, NAXD, MMUT, CD276, CD24, TCOF1, PUM3, SCO1, CPLX2, CACNA1E, SCHIP1, ADGRL3, EIF3F,
SEMA4F, MYH10, ELOVL6, DNAJC12, EYS, HIP1, TAF1, LRP1, SULT1C2, ADAMTS13, SRSF11, NMB, RNF14, SPAST, NOLC1, MSH3, POU5F1, C19orf85, IZUMO2, NEMP1, CDK2, DTD1, UPF3A, GOLGA2, MRO,
APBB3, KCNK12, ANKRD54, SLC25A11, CCT8, PLEKHJ1, TMBIM4, ARF6, TBC1D7-LOC100130357, GTF2A1, ERVMER34-1, TIFA

Set: DRAP1
DR1-associated protein 1 (negative cofactor 2 alpha). Transcriptional repression is a general mechanism for regulating transcriptional initiation in organisms ranging from yeast to humans. Accurate initiation of transcription from eukaryotic protein-encoding genes requires the assembly of a large multiprotein complex consisting of RNA polymerase II and general transcription factors such as TFIIA, TFIIB, and TFIID. DR1 is a repressor that interacts with the TATA-binding protein (TBP) of TFIID and prevents the formation of an active transcription complex by precluding the entry of TFIIA and/or TFIIB into the preinitiation complex. The protein encoded by this gene is a corepressor of transcription that interacts with DR1 to enhance DR1-mediated repression. The interaction between this corepressor and DR1 is required for corepressor function and appears to stabilize the TBP-DR1-DNA complex. [provided by RefSeq, Jul 2008] (NCBI Entrez Gene Database, 10589)
